# Differentially Expressed Proteins In The Heart Of 10 Mon HD Q175 Vs Q20 Mice PXD010958

Organism: Homo sapiens
Source: Enrichr library HDSigDB Human 2021
Set type: gene signatures collected for Huntington's disease research
Resource: https://www.hdinhd.org/

Genes (20):
ABHD17C, AHNAK, ARL6IP4, CAST, CCT4, CLIP1, H2BC11, HBA1, HBA2, ITPKC, KALRN, LY6D, PSD3, PSMC3, RAP1B, RAP1BL, TEX264, TMEM192, UFL1, ULK1
